Organism: Homo sapiens
Source: Harmonizome dataset Carcinogenome Chemical Perturbation Carcinogenicity Signatures
Set type: small molecule perturbation
Association: gene-small molecule perturbation associations by differential expression of gene following small molecule perturbation
Measurement: gene expression by L1000 assay

Increased expression (28):
MYLK, ADRB2, PPARG, CXCL2, CSK, AMDHD2, SATB1, PLCB3, EVL, SUV39H1, BLMH, DIPK1A, NOSIP, SMARCD2, CDC45, MAP7, ABHD6, PRKCQ, UFM1, TIAM1, SNRNP35, BIRC2, DDTL, CENPO, CCNF,
GPER1, SKA1, TBP

Decreased expression (27):
- CCNB2 (cyclin B2)
- CDC20 (cell division cycle 20)
- LDHD (lactate dehydrogenase D)
- PPP2R3C (protein phosphatase 2 regulatory subunit B''gamma)
- TNFRSF21 (TNF receptor superfamily member 21)
- VAT1 (vesicle amine transport 1)
- GOLT1B (golgi transport 1B)
- RPN1 (ribophorin I)
- TRIB3 (tribbles pseudokinase 3)
- TARBP1 (tRNA guanosine 2 -O-methyltransferase TARBP1)
- SNX6 (sorting nexin 6)
- IARS2 (isoleucyl-tRNA synthetase 2, mitochondrial)
- DNM1L (dynamin 1L)
- DSG2 (desmoglein 2)
- THAP11 (THAP domain containing 11)
- ST6GALNAC2 (ST6 N-acetylgalactosaminide alpha-2,6-sialyltransferase 2)
- ABL1 (ABL proto-oncogene 1, non-receptor tyrosine kinase)
- PPP2R5E (protein phosphatase 2 regulatory subunit B'epsilon)
- TUBB6 (tubulin beta 6 class V)
- RAI14 (retinoic acid induced 14)
- PTPRK (protein tyrosine phosphatase receptor type K)
- GNAS (GNAS complex locus)
- USP6NL (USP6 N-terminal like)
- TXNDC9 (thioredoxin domain containing 9)
- GNA11 (G protein subunit alpha 11)
- FANCF (FA complementation group F)
- BMAL2 (basic helix-loop-helix ARNT like 2)

Set: CRCGN010_HEPG2_24H:M22
iodoform 5.0 um perturbation at 24 h in HEPG2 (Carcinogenome)
